# prostate cancer DOID-10283 human GSE55945 sample 835

Organism: Homo sapiens
Source: Enrichr library Disease Perturbations from GEO
Set type: genes differentially expressed in disease samples or models against controls
Resource: http://www.ncbi.nlm.nih.gov/geo/

Up-regulated or higher (241):
H1-2, RPL7A, ABCC4, ERGIC1, SNX15, SMA4, ACSM1, SSR2, MT-ND2, RPS25, PDIA4, TPT1, ALDH1A3, C17orf58, RPL35A, TMEFF2, SERP1, TMEM125, SERPINA3, TMEM178A, ORM1, NACA4P, LOC100288069, SDHAP2, FAM21D,
RPS2, LOC100996425, PTPRM, EPCAM, RPL37A, WASHC1, FGF13, ZNF490, TFF3, H2AC19, H2BC5, GDF15, BZW2, P4HB, LOC728825, LOC727751, EIF4EBP3, LOC100506979, MT-ND4, PRAC1, RGS10, RPL29, H2AC8, LOC100289333, YWHAG,
RPS6KC1, PDLIM5, MT-ATP6, UAP1, HMGN2P46, RPLP0, RPL28, LOC100286993, GOLM1, RPS13, ZFAS1, SNHG19, GAS5, CRELD2, NEAT1, SSR4, MB, RPL13AP6, ENTPD5, RPL38, PTPRO, TEKT4P2, PPP3CA, RPL36A, RPL27A,
CDK19, RPL22L1, FKBP11, GUSB, SEC61G, ZNF528, RPS16, ORM2, CCT3, PRDX4, CREB3L1, TRPM8, UQCRQ, MYL2, OGT, SS18L2, GARS1, GAGE8, ATP6V0E2, PCOTH, OR51E2, IGHG2, RPL41, FBXW12, FAR2P2,
FKSG49, AGR2, AMACR, IMPDH2, MANF, PLD6, CDK5RAP3, NUPR1, H2AJ, ECHS1, RPL12, TARP, RPL34, AIDA, TBPL1, ZNF721, MON1B, H2BC21, COLCA1, NME1-NME2, PLEKHH1, ESRP2, WASH3P, SLC25A6, FAM3B,
NSMCE1, MS4A8, LOC91548, KLK12, FABP5, APOC1, PSCA, SMS, SAT1, TWIST1, PABPC1, RPS6, NBPF12, QARS, RPL36, HPN, RPL39, KLK11, H2BC12L, MYBPC1, MT-ND6, MAL2, LOC100507328, NUCB2, TCTN2,
RPS4Y1, DHX32, RPL9, MT-CO1, ZNF692, PRR11, RPL35, LINC00537, RPL13, COXFA4L3, KLK3, SMIM31, H2BC12, RPS26, LOC220729, RPSA, RASEF, SNHG1, NSUN5P1, TRPM4, RPL24, HEBP2, DCAF6, RPL27, RPS21,
ZNF432, DANCR, POLB, SPINK1, SNHG16, RACK1, PABPC3, FTL, RPL4, H2AC18, MT-CO2, CT45A3, PPP3CA-DT, EEF1A1P9, H2BC8, TRIM65, TSPAN13, H2AC6, RPL6, SIM2, ANKRD20A5P, FOLH1B, RPS24, SEC16A, EIF3CL,
PKD1P1, MT-ND3, LOC100508426, ALCAM, SPON2, EME2, PRR16, QNG1, TUBB2A, SIRAL2, SLC38A11, TXNDC5, EEF2, MLPH, RPS8, RPS19, SHLD2, SELE, SYNE4, COL9A2, SLC35D4, TP53TG3B, ATP5F1B, RPL11, GNL3,
TMED3, RPS15, IMPA1, PPIB, WASH2P, WASHC2C, JTB, MT-CO3, THBS4, RPS28, GUSBP15, RPS11, OPHN1, HSD17B4, RPS29, FOLH1

Down-regulated or lower (359):
ACAT2, ACTA2, ACTB, ACTG1, ACTG2, ADIRF, ALDOA, ALOX15B, ANTXR2, ANXA1, ANXA2, AOC1, APCDD1, ARCN1, ARG2, ARLN, ARMCX1, ARPC2, ASH2L, ATF3, ATF4, ATP1B1, AZGP1, B2M, B4GALT1,
BLCAP, BTG2, C11orf96, C3, CALD1, CALM1, CAV1, CBX6, CBX7, CCL2, CCN2, CD177, CD59, CD63, CD9, CD99, CDC42EP3, CDH1, CEBPB, CEBPD, CFAP69, CHCHD2, CHP1, CHRDL1, CIPC,
CLIC1, CLSTN1, CLU, CNN2, CNN3, CORO1C, COXFA4, CPE, CRISPLD2, CRYAB, CSDE1, CSRP1, CSRP2, CSTA, CUX2, DBI, DCTN6, DDX5, DEK, DENND2B, DLG5, DPYSL2, DSTN, DUSP1, DUXAP10,
DUXAP9, DYNLT3, EBP, ECRG4, EFHD1, EGR1, EHD2, EIF1, EMP2, EPDR1, EPHX2, ERP29, ERRFI1, EVA1C, F3, FAM13B, FAU, FDFT1, FERMT2, FKBP5, FKBP9, FLNA, FLNC, FOS, FOSB,
FOXF1, FOXO3, FOXQ1, FTH1, FXYD6, GABARAPL1, GABARAPL2, GADD45A, GAPDH, GCNT2, GJA1, GLO1, GMPR, GNAZ, GPD1L, GSTM1, GSTP1, GSTT2, GUCD1, H1-0, H3-3B, HERPUD1, HLA-A, HLA-B, HLA-DRB5,
HMGCS1, HNRNPA0, HOXD10, HSP90AB1, HSPA8, HSPB1, HSPB6, IDI1, IER3, IFITM3, INMT, INSIG1, IQGAP1, IRS2, ITGA5, ITM2C, JUNB, KCTD10, KLF6, KRT13, KRT14, KRT15, KRT17, KRT19, KRT5,
LDHB, LENG8, LGALS3, LINC00844, LINC02603, LITAF, LOC100133660, LOC100505497, LOC100506828, LOC389831, LOC440983, LTF, LUZP6, LXN, MAFF, MAGT1, MALAT1, MAP1B, MAPRE1, MEIS2, MGST3, MIR21, MIR22HG, MIR23AHG, MME,
MMGT1, MMP19, MRPL32, MRPS23, MSMB, MSMO1, MT1E, MT1F, MT1H, MT1HL1, MT1X, MT2A, MXRA7, MYADM, MYH11, MYL6, MYL9, MYLK, NACA, NBL1, NCAPD3, NCOA4, NDN, NDRG1, NDRG3,
NDUFS5, NEFH, NFE2L1, NFIA, NFIB, NFIL3, NFKBIA, NGRN, NIBAN1, NIPAL3, NME7, NOP53, NXN, OAT, ODC1, P3H2, PAFAH1B1, PAGE4, PAK1IP1, PALLD, PARK7, PARM1, PCBP1, PCP4, PDGFA,
PDK4, PDLIM1, PEBP4, PER1, PER2, PFDN5, PFN1, PFN2, PGAM1, PGM5, PIGR, PIP4K2C, PLA2G2A, PLP2, PNMA1, POLR2G, POTEM, PPP1CB, PPP1R12A, PPP6R3, PRDX1, PROM1, PSAP, PSMB4, PTGDS,
PTGS2, PTMA, PTN, PTP4A2, PTPRS, RAB13, RAB8A, RAP1B, RARRES2, RBP7, RBPMS2, RCAN3, REEP5, RGS2, RHOB, RHOU, RLN1, RND3, RPL21, RPL22, RPL3, RPL30, RPL36AL, RPS3A, RTN4,
S100A10, SC5D, SCD, SCUBE2, SDC1, SDC4, SELENOF, SELENOK, SELENOW, SERINC1, SERINC3, SERPINF1, SFN, SGCE, SGK1, SH3BGRL2, SHISA5, SLC14A1, SLC18A2, SLC25A3, SLC35F2, SLC39A10, SMOC1, SNURF, SOD1,
SOD2, SORBS1, SOX9, SPARCL1, SPCS1, SRD5A2, SRP14, STARD7, STOM, STX12, SYNM, SYNPO2, TAGLN, TCEAL4, TGFB3, TIMP1, TIMP2, TIMP3, TIPARP, TM2D3, TMBIM1, TMEM14C, TMEM79, TMEM98, TMSB10,
TMSB4X, TOB1, TOMM20, TP53INP2, TPM1, TPM2, TPM4, TSC22D3, TSPAN8, TSPYL5, TUBA1A, TUBA1B, TUBA1C, TUBB6, UBAP1, UBC, UBD, UBE4A, VAMP8, VANGL2, VEGFA, VMP1, WBP1L, WEE1, YAP1,
YPEL5, ZBTB20, ZBTB4, ZDHHC7, ZFP36, ZG16B, ZNF185, ZNF516, ZNF532

Study: GSE55945
